Set: azaperone-5877
Species: Homo sapiens
Database: Harmonizome dataset CMAP Signatures of Differentially Expressed Genes for Small Molecules
Set type: small molecule perturbation
Association: gene-small molecule associations by differential expression of gene following small molecule perturbation
Measurement: gene expression by microarray

Increased expression (100):
RAD52, SNW1, AGT, SQLE, ISYNA1, EXPH5, NTRK2, CYP2A6, SLC39A9, TMT1A, PLD3, ACE2, SIRPB1, SH3BP2, H4C1, EGR1, CEACAM5, DMBT1, KAZALD1, TCP11L1, KHK, LIPG, EPHA5, ELMO2, PPIL2,
MTMR12, PIGO, TRPC1, NCKIPSD, ALDH1B1, SULF1, SH2D3A, IRF4, KCNAB1, FCGRT, PAX8, SLC5A2, HSPA6, HROB, CABIN1, SLC2A1, H1-6, KRT17, GRIA3, KMO, SLC25A30, ARHGDIA, MAPT, OPRPN, SCIN,
KIR2DL1, IFI6, SLC25A37, MORC1, PDE10A, FAIM2, ZNF280B, PIP5K1A, ALDH3B1, RABGAP1L, NOL10, SMARCD3, DLC1, ADAM23, FLT4, KLF6, KYNU, UNC13A, APOH, DENND3, PLD1, OSBP2, TK2, CBFA2T2, PLAAT2,
ALDOB, C1QB, TM2D1, MYRF, PACRG, NEK9, MX1, KCNJ8, RAB2A, ARMC9, NT5M, CRYBG2, UROD, SLC7A8, FER, PASK, RBMS2, ZNF506, CD58, CAMKMT, TNFRSF25, HRK, SC5D, OR10H3, NFKB2

Decreased expression (96):
CASP3 CDH7 RPS17P5 SCN1B S100A14 LHFPL2 USP20 ERMP1 SLC12A8 DNMBP CLDN15 UNKL TUT1 DOCK1 CTSO ABHD18 ZNF34 WDR18 TTBK2 FAAP24 POM121 TBL3 C5 CCNL2 CTSK
KLHL26 HOOK1 ERMAP MAP3K6 LOC730101 EEIG1 EMC6 NUBP2 C1orf159 MFSD11 LRRC15 RNF122 EHD3 SLC38A12 NECTIN2 ORAI3 BAK1 CMKLR2 IL6 PLA2G7 HS1BP3 MYLK TMEM156 ZNF276 RANGAP1
PTGFR TRMT1L NPFFR1 NPM3 SOD3 KMT5A ZFP69B ATP13A2 CNPY3 ERN2 SLC12A9 FPGS MCRS1 PALMD CDK3 DNAJC7 SCAMP5 DEAF1 DNAJC22 CENPQ JUNB NUDT2 CLDN4 RNF25 CLDN14
METRN RPAP1 FUT1 POLR3D OPLAH TUBA3D KRT75 H1-4 TNS2 IL4R GSR MAP4K2 PHC1 KRT4 BDH1 ZNF205 APOL6 FAM50B CEP131 TRAIP CAPN15
